Genes Up-Regulated In OPCs Of R6/2 Vs WT PMID32681824
Homo sapiens, Enrichr library HDSigDB Human 2021

Study: PMID:32681824
Set type: gene signatures collected for Huntington's disease research
Resource: https://www.hdinhd.org/

Genes (72):
- LRRC4C (leucine rich repeat containing 4C)
- NKAIN2 (sodium/potassium transporting ATPase interacting 2)
- SGCZ (sarcoglycan zeta)
- CNTN6 (contactin 6)
- ASTN1 (astrotactin 1)
- HSPA8 (heat shock protein family A (Hsp70) member 8)
- NLGN1 (neuroligin 1)
- PCDH7 (protocadherin 7)
- LHFPL3 (LHFPL tetraspan subfamily member 3)
- CNTNAP2 (contactin associated protein 2)
- TTR (transthyretin)
- ASIC2 (acid sensing ion channel subunit 2)
- MAGI2 (membrane associated guanylate kinase, WW and PDZ domain containing 2)
- OPCML (opioid binding protein/cell adhesion molecule like)
- ABTB2 (ankyrin repeat and BTB domain containing 2)
- PID1 (phosphotyrosine interaction domain containing 1)
- HIP1 (huntingtin interacting protein 1)
- CDH20 (cadherin 20)
- KHDRBS2 (KH RNA binding domain containing, signal transduction associated 2)
- LRRTM4 (leucine rich repeat transmembrane neuronal 4)
- KCND2 (potassium voltage-gated channel subfamily D member 2)
- NTM (neurotrimin)
- GRIA1 (glutamate ionotropic receptor AMPA type subunit 1)
- DOCK10 (dedicator of cytokinesis 10)
- CSMD1 (CUB and Sushi multiple domains 1)
- SAMD12 (sterile alpha motif domain containing 12)
- PPP2R2B (protein phosphatase 2 regulatory subunit Bbeta)
- DMD (dystrophin)
- DLG2 (discs large MAGUK scaffold protein 2)
- SGCD (sarcoglycan delta)
- NRG1 (neuregulin 1)
- PLPPR1 (phospholipid phosphatase related 1)
- PCDH15 (protocadherin related 15)
- IL1RAPL1 (interleukin 1 receptor accessory protein like 1)
- CDH18 (cadherin 18)
- CADM2 (cell adhesion molecule 2)
- LRP1B (LDL receptor related protein 1B)
- ROBO1 (roundabout guidance receptor 1)
- UNC5C (unc-5 netrin receptor C)
- PRKCA (protein kinase C alpha)
- ANK3 (ankyrin 3)
- SEMA5A (semaphorin 5A)
- KLF12 (KLF transcription factor 12)
- SRGAP3 (SLIT-ROBO Rho GTPase activating protein 3)
- RTN1 (reticulon 1)
- TENM2 (teneurin transmembrane protein 2)
- MYT1 (myelin transcription factor 1)
- MID1 (midline 1)
- PCDH9 (protocadherin 9)
- GRM7 (glutamate metabotropic receptor 7)
- CTNNA2 (catenin alpha 2)
- DNM2 (dynamin 2)
- DSCAML1 (DS cell adhesion molecule like 1)
- BCAS1 (brain enriched myelin associated protein 1)
- ADGRB3 (adhesion G protein-coupled receptor B3)
- FRY (FRY microtubule binding protein)
- DNM3 (dynamin 3)
- NRXN2 (neurexin 2)
- ZBTB20 (zinc finger and BTB domain containing 20)
- DPP6 (dipeptidyl peptidase like 6)
- KIF13A (kinesin family member 13A)
- ATP1B1 (ATPase Na+/K+ transporting subunit beta 1)
- ELMO1 (engulfment and cell motility 1)
- DCC (DCC netrin 1 receptor)
- ERBB4 (erb-b2 receptor tyrosine kinase 4)
- ANKS1B (ankyrin repeat and sterile alpha motif domain containing 1B)
- ARSB (arylsulfatase B)
- LSAMP (limbic system associated membrane protein)
- PLCB1 (phospholipase C beta 1)
- DSCAM (DS cell adhesion molecule)
- AKAP6 (A-kinase anchoring protein 6)
- FRMPD4 (FERM and PDZ domain containing 4)
